# LJP006 HCC515 24H-WYE-125132-0.12

Organism: Homo sapiens
Source: Enrichr library LINCS L1000 Chem Pert
Set type: genes differentially expressed after treatment with a drug or compound
Resource: https://clue.io/

Up-regulated or higher (102):
ABCC3, ADAMTS5, AHNAK2, AKR1C3, ANXA4, APOD, ARID4B, ARMCX1, ATP5MC2, ATP9A, BEX4, C1QB, CA11, CAMLG, CCL18, CD44, CD55, CEACAM6, CREBL2, CSNK2A2, CST1, CTSH, DAB2, DEPTOR, DUSP6,
EFNA1, EIF4B, ETHE1, FN1, FOSB, GLUL, GPX3, GRN, GSN, H2AC6, H2BC5, HLA-DRA, IDS, IGBP1, IGFBP7, ITGB4, JUP, KCNMA1, KCNN4, KLF6, KLHL24, KYNU, LAMB2, LAMB3, LAMP2,
LETMD1, LTBP2, LTBP3, MAFF, MAST4, MTSS1, NCK1, NOP53, NPC1, NUPR1, OLFML2A, ORAI3, OSBPL1A, PAM, PDGFC, PDGFD, PIK3IP1, PLAU, PLD3, PLXNB2, PLXND1, PPL, RALGDS, RGS10, RNASE1,
RPL36, RPS14P3, RPS21, RSRP1, RUNX1T1, SCNN1A, SELENOP, SERPINF1, SFTPB, SLC25A6, SLC75A1, SLC7A11, SMAD3, SNHG32, SPARC, STX1A, SULT1C2, TCTA, TGFB1I1, TGFBR2, TM4SF1, TNFSF10, TPP1, TSC22D3, TSPAN4,
TXNIP, ZNF91

Down-regulated or lower (77):
- CKB (creatine kinase B)
- PSMD1 (proteasome 26S subunit, non-ATPase 1)
- GINS2 (GINS complex subunit 2)
- FABP1 (fatty acid binding protein 1)
- HILPDA (hypoxia inducible lipid droplet associated)
- PRKCB (protein kinase C beta)
- TUBG1 (tubulin gamma 1)
- SCGB2A2 (secretoglobin family 2A member 2)
- TNC (tenascin C)
- PSPH (phosphoserine phosphatase)
- TFRC (transferrin receptor)
- TIMELESS (timeless circadian regulator)
- CA2 (carbonic anhydrase 2)
- CDC25A (cell division cycle 25A)
- NOLC1 (nucleolar and coiled-body phosphoprotein 1)
- CCL2 (C-C motif chemokine ligand 2)
- BIRC5 (baculoviral IAP repeat containing 5)
- NCAPG2 (non-SMC condensin II complex subunit G2)
- CDK1 (cyclin dependent kinase 1)
- PIK3R3 (phosphoinositide-3-kinase regulatory subunit 3)
- AEBP1 (AE binding protein 1)
- MCM4 (minichromosome maintenance complex component 4)
- MCM10 (minichromosome maintenance 10 replication initiation factor)
- BUB1B (BUB1 mitotic checkpoint serine/threonine kinase B)
- MELK (maternal embryonic leucine zipper kinase)
- CXCL1 (C-X-C motif chemokine ligand 1)
- CSE1L (chromosome segregation 1 like)
- EREG (epiregulin)
- FGFR4 (fibroblast growth factor receptor 4)
- DLD (dihydrolipoamide dehydrogenase)
- FANCI (FA complementation group I)
- GSTA1 (glutathione S-transferase alpha 1)
- DTL (denticleless E3 ubiquitin protein ligase adapter)
- FGFR3 (fibroblast growth factor receptor 3)
- DLK1 (delta like non-canonical Notch ligand 1)
- TIAM1 (TIAM Rac1 associated GEF 1)
- DDIT4 (DNA damage inducible transcript 4)
- PLAC8 (placenta associated 8)
- GAL (galanin and GMAP prepropeptide)
- FABP5 (fatty acid binding protein 5)
- POLE2 (DNA polymerase epsilon 2, accessory subunit)
- CCND2 (cyclin D2)
- CCNF (cyclin F)
- CYCS (cytochrome c, somatic)
- AURKA (aurora kinase A)
- CCNA2 (cyclin A2)
- ABAT (4-aminobutyrate aminotransferase)
- LMNB1 (lamin B1)
- ENAH (ENAH actin regulator)
- EDNRB (endothelin receptor type B)
- FH (fumarate hydratase)
- S100A4 (S100 calcium binding protein A4)
- ANP32E (acidic nuclear phosphoprotein 32 family member E)
- LTF (lactotransferrin)
- NEK2 (NIMA related kinase 2)
- DSP (desmoplakin)
- RRM2 (ribonucleotide reductase regulatory subunit M2)
- XK (X-linked Kx blood group antigen, Kell and VPS13A binding protein)
- GINS1 (GINS complex subunit 1)
- RCAN1 (regulator of calcineurin 1)
- ATP1B3 (ATPase Na+/K+ transporting subunit beta 3)
- CDC7 (cell division cycle 7)
- FEN1 (flap structure-specific endonuclease 1)
- RFC5 (replication factor C subunit 5)
- ICMT (isoprenylcysteine carboxyl methyltransferase)
- ID1 (inhibitor of DNA binding 1)
- KIF18B (kinesin family member 18B)
- HMBS (hydroxymethylbilane synthase)
- IGFBP3 (insulin like growth factor binding protein 3)
- GCH1 (GTP cyclohydrolase 1)
- AIDA (axin interactor, dorsalization associated)
- CDC6 (cell division cycle 6)
- PODXL (podocalyxin like)
- PROM1 (prominin 1)
- IL1RN (interleukin 1 receptor antagonist)
- NLRP2 (NLR family pyrin domain containing 2)
- ASF1B (anti-silencing function 1B histone chaperone)
